# AIDA

Organism: Homo sapiens
Source: Harmonizome dataset CM4AI KOLF21J CRISPRi Gene Perturbation Atlas
Set type: gene perturbation
Association: gene-gene perturbation associations by differential expression of gene A following perturbation of gene B
Measurement: gene expression by RNA-seq

axin interactor, dorsalization associated.  (NCBI Entrez Gene Database, 64853)

Increased expression (236):
CAPS, INHBC, FAM178B, BNC1, BCAN, CELA3B, CDK20, TNFSF15, UNC13C, CD8A, SACK1A, ZEB2, FCAR, WDR93, SNAI2, GFI1B, SPDYE2B, BRINP2, DNAAF2, AGR2, OVCH1, STEAP4, GADL1, DRC5, GABRD,
PDZRN4, TBX21, ZNF99, SCN2B, AKR7L, SLC16A11, SLC5A7, NAPSA, SLC22A11, SLC22A10, KLHL35, CST11, GJA4, FAM187B, TMPRSS11F, CABP4, TXNDC8, MYL11, BIRC7, CD69, TRPV3, MROH2B, LRRC10B, CRIP2, CX3CR1,
GPR101, TAL2, MYCT1, BTK, AKR1C2, DNASE1L2, DCAF4L1, SHC2, OSR2, CCL5, DSG3, CD300A, B3GNT9, SPATA31G1, ALPG, NIBAN3, SPART, ARX, PTH1R, MYO5A, PKD2L1, RSPH4A, APOBEC3H, C3orf38, TREX2,
PLAAT4, DNAI7, ZC3H11C, CIMIP7, DAAM2-AS1, REELD1, SYT15B, SRARP, ACP7, ERFE, CFAP141, FAAP20, PIERCE2, DOK7, RPS27L, OSTN, GGACT, SCN10A, DSG1, AMBP, GGT1, PEX7, SECTM1, ACOT1, PLCXD3,
FPR3, FPR1, CCDC92, AWAT1, C4orf50, CNTN6, GDF9, LRRC72, SAMD15, GCFC2, GSC, PRR18, KCNT1, KLRF1, NDUFC2, PRB1, DDX4, KCNK7, KBTBD3, ZGLP1, BRD3, SMKR1, TCEA3, ARL13A, CERS1,
GAL3ST2, SCO1, IL17REL, PSORS1C1, LGALS14, MAPK11, SLC38A8, SIGLEC11, ZMYND10, ZMYND15, RPA4, NAF1, HLA-DOB, EBPL, APOC2, CLEC4G, KLK15, GABRR2, RANBP3L, PCDHGA1, CCL17, NGB, KCNF1, ASTL, NPFFR1,
MPV17L2, C12orf60, GLOD5, CYP1A1, LRRIQ3, LRRC19, PRPH, WFDC8, VWA7, CMPK2, CFP, ALDH8A1, SCNN1B, DLEC1, TMEM184A, NPR3, CCR10, C22orf31, MANBA, RAMP3, UPP2, SPAG6, GYS2, AIPL1, CLEC16A,
CHRNB3, ABCA4, LY6G6C, PGM5, TMEM132C, ANKRD30B, GIT1, ICAM4, USP17L7, NKX6-2, FGF10, TUBAL3, KCNJ11, ACTR3B, TSN, TTC36, SHISA3, DNAJB8, ASCL2, SLITRK6, GJB6, LANCL3, MEPE, TNMD, ZRANB3,
SEC14L6, CAT, RNF213, BRAT1, CHST8, PAQR9, ENKUR, DPYSL4, ZNF628, HRK, DDX60L, SYMPK, FZD5, ATP2A2, MICB, MRPL32, APIP, TBL1XR1, KDM4B, ANKRD13B, PCDH15, PEBP1, FAM162A, ERCC6L, WDR35,
STX16, DOCK7, RXRB, ZBTB17, PRNP, ABL2, ZNF707, DUSP14, HSBP1, DLG2, RPRD1A

Decreased expression (120):
PLXNA4 SHISA4 THAP10 ANO1 SLC45A1 QSOX1 EML6 GNB3 BAIAP3 RP1L1 GRIN3A SFRP4 NBPF14 SMPD2 TMCO6 TTC21A AIDA NACAD ZNF502 ATP8B3 ANKRD34B RSPO2 SLC24A2 RABL3 OST4
ZNF682 PLAA ZNF221 DBR1 FASTKD1 BROX ZNF592 BEST4 HAS2 THOC2 POLD1 ZFP2 IQCC HRH4 ECEL1 PRRT4 SNAP25 GPR37L1 LOC124906010 C5orf58 CCER2 CACNA1F PAX3 FYRD1 DUSP10
HNF1B CD7 PNMA6A INHBE EGFLAM PABPC1L2A RAPH1 EIF3CL PTGDR EFCAB12 PRKG2 CNBD2 PLA2G4B LRRC32 LSMEM1 CCDC158 ABCG2 CALHM2 EMILIN1 IRGM ERVV-2 ZNF835 GSTO1 PODNL1 SLC10A4
NRGN FIBCD1 DBNDD2 NOXRED1 NRXN2 ZFP1 INTS7 RNF26 CLDN3 TBC1D31 COQ8B GPR158 USP48 SLC27A3 ARL17A PRPF38A FAM217B RP2 C4orf51 CES2 PNP TMED4 FAM162B GFPT2 SLC41A2
BOK ZDHHC19 PSME2 PAMR1 PLLP FBP2 ARPC1B GABARAPL1 DAG1 LRPPRC CLVS2 COL6A1 ZFTA KCNA3 TICRR ATP12A TGFB1I1 MFN2 MDK ID2
